Organism: Homo sapiens
Source: Harmonizome dataset LINCS L1000 CMAP Signatures of Differentially Expressed Genes for Small Molecules
Set type: small molecule perturbation
Association: gene-small molecule associations by differential expression of gene following small molecule perturbation
Measurement: gene expression by L1000 assay

Increased expression (55):
- 1060P11.3
- ABLIM3 (actin binding LIM protein family member 3)
- AKAP12 (A-kinase anchoring protein 12)
- APP (amyloid beta precursor protein)
- ARL4C (ARF like GTPase 4C)
- AZGP1 (alpha-2-glycoprotein 1, zinc-binding)
- BEX1 (brain expressed X-linked 1)
- BEX4 (brain expressed X-linked 4)
- CD200 (CD200 molecule)
- CD74 (CD74 molecule)
- COL1A2 (collagen type I alpha 2 chain)
- COL3A1 (collagen type III alpha 1 chain)
- COL6A2 (collagen type VI alpha 2 chain)
- CRELD2 (CRELD disulfide isomerase 2)
- CRIP2 (cysteine rich protein 2)
- CRISP3 (cysteine rich secretory protein 3)
- CST6 (cystatin E/M)
- CXCL12 (C-X-C motif chemokine ligand 12)
- CXCR4 (C-X-C motif chemokine receptor 4)
- FASN (fatty acid synthase)
- FGL2 (fibrinogen like 2)
- FHL1 (four and a half LIM domains 1)
- GSE1 (Gse1 coiled-coil protein)
- IGFBP6 (insulin like growth factor binding protein 6)
- IGSF1 (immunoglobulin superfamily member 1)
- LDOC1 (LDOC1 regulator of NFKB signaling)
- MGP (matrix Gla protein)
- MXRA5 (matrix remodeling associated 5)
- OLFML3 (olfactomedin like 3)
- PDLIM3 (PDZ and LIM domain 3)
- PDZK1IP1 (PDZK1 interacting protein 1)
- PKIA (cAMP-dependent protein kinase inhibitor alpha)
- POLR2I (RNA polymerase II subunit I)
- PTPRN2 (protein tyrosine phosphatase receptor type N2)
- PXDN (peroxidasin)
- RGS1 (regulator of G protein signaling 1)
- S100A14 (S100 calcium binding protein A14)
- S100A8 (S100 calcium binding protein A8)
- SERPINA1 (serpin family A member 1)
- SFRP1 (secreted frizzled related protein 1)
- SLCO4A1 (solute carrier organic anion transporter family member 4A1)
- SLURP1 (secreted LY6/PLAUR domain containing 1)
- SOX11 (SRY-box transcription factor 11)
- SOX9 (SRY-box transcription factor 9)
- SPDEF (SAM pointed domain containing ETS transcription factor)
- STC1 (stanniocalcin 1)
- STUB1 (STIP1 homology and U-box containing protein 1)
- SULF1 (sulfatase 1)
- SUPT4H1 (SPT4 homolog, DSIF elongation factor subunit)
- TF (transferrin)
- TFF3 (trefoil factor 3)
- TMPRSS11E (transmembrane serine protease 11E)
- TMSB15A (thymosin beta 15A)
- TPBG (trophoblast glycoprotein)
- TTN (titin)

Decreased expression (118):
SYBU, S100A2, CXCL14, GRB14, RAPGEF2, KLHDC2, HBB, RGS13, GRAMD2B, DDX42, TGFBR2, TM4SF1, AHR, CPM, AQP3, IGF1R, TOP2A, SEMA3C, IGF1, DCK, NKTR, SGK1, SERINC5, ITGB5, RDH11,
KRT15, SOAT1, TFRC, EPB41L2, EPS8, ACTN1, DNAJB1, USP1, NAT1, KYNU, CITED2, CASP7, TXNDC9, NDRG2, DDX60, SLC25A13, EEF1AKMT3, MGLL, FAM13A, HOXD1, ADI1, MRPL19, KRT17, MFAP3L, SLC35E3,
NUP62, CARMIL1, BST2, TLE1, SNAP23, NEDD9, IRS1, NEFH, CSRP1, PAICS, SLC25A4, CKB, MITF, IL6R, EGFR, GPRC5B, CTH, ARPP19, MT1E, SMS, KIF2C, SORBS3, MSH6, MEIS1, SFN,
BRCA1, OLFM4, SORL1, SF1, HNRNPH1, RAB40B, CACYBP, APOBEC3B, ATP6AP2, SKP1, ABCC3, PPARG, PRPS2, DARS1, PDGFC, MOAP1, DMAC2L, OSBPL9, PTGDS, MET, LEF1, SLC39A8, SERPINB5, LGR4, HOPX,
SMAD3, CHL1, ATP6V0B, MTHFD2, TM2D3, TYRP1, CCND3, CPS1, MFAP5, MAPK1IP1L, PRPF4, C6orf62, VAMP8, WASHC4, SMAD2, MGAT2, LIMS1, CRIM1

Gene set: BRD-K20401833_N-{4-[2,2,2-trifluoro-1-hydroxy-1-(trifluoromethyl)ethyl]phenyl}thiophene-2-sulfonamide_A549_24.0_h_10.0_um
